BRD-K68185022_Ursolic Acid_VCAP_24.0_h_70.07_um
Homo sapiens, Harmonizome dataset LINCS L1000 CMAP Signatures of Differentially Expressed Genes for Small Molecules

Set type: small molecule perturbation
Association: gene-small molecule associations by differential expression of gene following small molecule perturbation
Measurement: gene expression by L1000 assay

Increased expression (61):
OLFM4, HMGCR, LDLR, SOX4, AZGP1, RNF167, HBB, AKR1C2, IGFBP5, ABHD4, SMAD7, MAN1A1, LPIN1, DHCR7, SCD, FDFT1, FDPS, FOXO3, RELB, MYO1D, LPAR6, DDIT4, CEMIP, EDNRB, IL32,
DLK1, TLE1, CCL2, NIBAN1, HSPA6, HMOX1, IGFBP3, LUM, HSPA2, HSD17B7, ACP3, NUPR1, CYP51A1, KRT23, WIPI1, NEBL, FZD5, CEACAM5, MSMO1, CDKN1A, JUN, SQLE, CHI3L2, EBP, ASS1,
FADS2, TNFAIP3, JUND, 1060P11.3, SORL1, INSIG1, AKR1C1, NFKBIA, CLDN3, IDI1, HMGCS1

Decreased expression (12):
- DEGS1 (delta 4-desaturase, sphingolipid 1)
- CTSG (cathepsin G)
- TSPAN4 (tetraspanin 4)
- APP (amyloid beta precursor protein)
- ITPR3 (inositol 1,4,5-trisphosphate receptor type 3)
- THBS1 (thrombospondin 1)
- MAP4K4 (mitogen-activated protein kinase kinase kinase kinase 4)
- ECI2 (enoyl-CoA delta isomerase 2)
- B3GNT1
- UBE2G2 (ubiquitin conjugating enzyme E2 G2)
- SRC (SRC proto-oncogene, non-receptor tyrosine kinase)
- GPX1 (glutathione peroxidase 1)
